Gene set: K562 TIE2 KINASE INHIBITOR 10NM 24H
Species: Homo sapiens
Database: Enrichr library Sciplex Drug Perturbation Signatures 2025
Set type: genes differentially expressed after treatment with a drug or compound
Resource: https://jaspar.elixir.no/

Up-regulated or higher (500):
ACACA, ACSL4, ACTG1, ACVR1, ADAM17, ADAR, ADARB1, ADAT2, ADCY8, ADNP, AFG2A, AGAP1, AIG1, ANKIB1, ANKRD13C, ANO10, ANO6, APOC1, ARHGAP18, ARHGEF12, ARID1A, ARIH1, ARL15, ASPM, ASXL2,
ATG7, ATM, ATP1B3, ATP2A2, ATP5PD, ATPAF1, ATRX, BCKDHB, BCL2L1, BMP2K, BSDC1, BTF3L4, CA8, CALN1, CANX, CASS4, CBFA2T3, CCDC91, CDC42BPA, CDCA5, CDK12, CDK13, CDK5RAP2, CDK6, CDKL1,
CENPF, CEP170, CEP350, CHD6, CHD9, CHFR, CIAO2B, CKAP2L, CLCN3, CLIC1, CLIC4, CLSTN1, CMC4, CMSS1, COLGALT1, COMMD1, CORO2A, COX8A, CPPED1, CREBBP, DCAF6, DCAF7, DCP2, DDI2, DDX56,
DDX6, DENND4A, DHCR7, DHTKD1, DIAPH1, DLC1, DLG1, DMGDH, DNAJB14, DNAJC5, DNPEP, DOCK2, DOCK8, DOT1L, DPH5, DSCAM, DYM, DYNLL1, EEF1D, EEF2, EHBP1, EIF2B3, EIF2S2, EIF3E, EIF4B,
EIF4G3, EPB41, EPRS1, EPS15, ERC2, EVI5, EXOC4, EXOC6, EXOC6B, EZR, FAM178B, FANCC, FARSB, FASN, FASTKD4, FBH1, FBXO42, FBXW2, FCHSD2, FHIT, FLNA, FLVCR1, FNBP1, FNDC3B, FRRS1,
FXYD5, GAB2, GABPA, GALK2, GAPDH, GATAD2A, GLG1, GLS2, GMPR, GNAQ, GNB1, GNGT1, GNL1, GNL2, GOLPH3L, GPHRA, GRB10, GSK3B, GSPT1, GSR, GTF2E2, GTF3C1, GTSF1, H2AC6, H2BC15,
H4C8, HBG2, HDAC4, HMGCS1, HP1BP3, HPCAL1, HS3ST3A1, HSF1, HSPA4, HYCC2, IARS1, IBTK, ICE2, IGF2BP1, IGF2R, IL16, IMMP2L, IMMT, INPP4A, INSIG1, INVS, IPO9, IQGAP1, ITPR1, JMJD1C,
KCNH2, KDM1A, KDM7A, KIAA1328, KIF13B, KIF15, KIFC1, KIFC3, KLHL20, KPNA6, LAMB1, LANCL1, LAPTM4B, LAPTM5, LARP1, LARP4B, LARS1, LDLR, LIMS1, LRIG1, LRIG2, LRPAP1, LRPPRC, LSM14A, LSM4,
MAGED1, MAN1A1, MAP3K4, MAP4K5, MAPK1, MAPK8, MARCHF3, MAVS, MBNL1, MCM10, MED27, MEF2A, MEF2C, MEIOB, MICU1, MINDY2, MPHOSPH9, MRPL20, MRTO4, MSH3, MTDH, MUSK, MYDGF, N4BP2L2, NAA50,
NAP1L1, NARS2, NAT10, NCOA1, NCOA6, NCOA7, NDUFA12, NEMF, NF1, NFATC2IP, NFRKB, NFYA, NFYC, NIBAN1, NIPA1, NIPBL, NOB1, NOL10, NOL11, NOP58, NPEPPS, NR2F2, NR6A1, NUDCD3, NUP133,
NUP155, OGFOD1, OSBP, OSBPL9, OXCT1, P2RX1, P4HA1, PABPC1, PACS1, PARD3B, PCBP2, PCLAF, PCSK6, PDE8A, PDIA3, PDS5A, PEAK1, PER3, PEX14, PFN1, PGAP2, PHB2, PHF19, PHGDH, PHTF2,
PI4KA, PIGL, PIK3C2A, PIP5K1B, PITX1, PJA2, PLEC, PLEKHA5, PMEPA1, PML, PMM2, PNISR, POC5, POFUT3, POLGARF, POLR2D, POM121C, POTEF, PPIL2, PPIP5K2, PPP1R8, PPP2R2A, PPP2R5A, PPP2R5C, PRDX5,
PRKCA, PRMT1, PRP4K, PSMD5, PSME3IP1, PTBP1, PTBP3, PTK2, PTPN1, PTPN4, PTPRA, PUM2, QKI, QPRT, RAB11FIP3, RAB5B, RAD17, RB1CC1, RBBP4, RBBP6, RBFOX2, RBM15, RBM20, RBMX, REPS1,
RHOBTB3, RHOQ, RLF, RNASE1, RNF168, RORA, RPL11, RPL14, RPL15, RPL23A, RPL34, RPL37, RPL37A, RPLP0, RPLP1, RPRD1B, RPS12, RPS15, RPS5, RPS6KB1, RPS9, RREB1, RSRP1, RTCB, RTN4,
RTTN, RUNX1, RYBP, SACS, SAMD4A, SBNO1, SCAND3, SCD, SCMH1, SCN9A, SDHB, SEC24D, SECISBP2, SENP1, SEPTIN6, SERBP1, SERINC5, SERPINA2, SERPINB6, SESN2, SETDB1, SF3B3, SFXN5, SHLD2, SIAH1,
SIK3, SIRT1, SKAP2, SLC13A3, SLC1A5, SLC2A1, SLC37A3, SLC43A1, SLC5A3, SLC7A11, SLC7A5, SLCO2B1, SMAD3, SMG9, SMIM44, SNAP23, SNRNP70, SOAT2, SOD2, SORCS1, SPIDR, SPTBN1, SQSTM1, SSR2, SSRP1,
ST3GAL2, ST3GAL3, STAT3, STAT5A, STAT5B, STK38, STRBP, STRIP2, SUB1, SUCLG2, SUMF1, SUMO1, SUMO2, SUPT16H, SUSD1, SYCP2L, SYNCRIP, SYNGR2, TACC1, TBC1D5, TBCE, TBCK, TBK1, TENT2, TENT4A,
TEX2, TFB1M, TFPI, THADA, THAP12, THEM4, TLE5, TM9SF2, TMEM120B, TMEM267, TMEM41A, TMEM59, TMOD3, TNPO1, TNPO3, TNRC6A, TOP1, TPM4, TRIM14, TRNAU1AP, TRPS1, TSEN2, TSLIG1, TSR1, TUBB6,
TUSC3, TYW1B, U2SURP, UBA3, UBAC1, UBAC2, UBE2L3, UBE2M, UBE2N, UBE3C, UBR5, UBTF, UCK2, UNKL, UPF1, USP3, USP48, USP6NL, VAPA, VAPB, VPS53, VTI1A, WAPL, WARS1, WASF2,
WDFY3, WDR33, WDR37, WDR62, WDR70, WEE1, WT1, WWOX, XPO6, XPR1, YARS1, ZBTB20, ZCCHC17, ZDHHC3, ZER1, ZFC3H1, ZFP36L2, ZNF106, ZNF248, ZNF431, ZNF440, ZNF621, ZNF638, ZNF791, ZNF804A

Down-regulated or lower (498):
CFAP251, ARID2, CD84, PRKCB, DGLUCY, TRIM56, MAP3K5, PTPN12, FAM222B, TRRAP, ARID4B, PDIA4, VWA8, ZDHHC20, ANTXR2, RCC1L, PLIN3, DFFA, NMT1, ECPAS, GORASP2, ACER3, SLC6A6, ZCCHC8, RIPOR3,
SON, HSPB1, PTGES2, ENSA, STK40, CTSC, CHCHD10, UTP20, MAST2, CAPN2, SEH1L, FLOT1, FNDC3A, CDC42SE2, ANK1, GSE1, RERE, USP25, KAT6A, SETD2, ABCC4, MBOAT2, CDR2, CAPNS1, KRIT1,
FOXK1, ZNF789, TAF15, TMEM63B, EIF2S3, FAM193A, RPTOR, PPP6R2, PPM1F, WASL, DAPK1, POM121, FKBP5, SETD3, GINS1, VASP, SLC25A13, RSF1, MLH1, MAP4K4, THOC1, MICAL3, FBXL17, GFPT1, WWC2,
UBE4B, MCAM, HEATR1, CFAP36, ATXN7L1, SLC17A5, OGA, SSH2, P4HB, PRKAA1, MSH2, MAP3K14, MACF1, HIP1, HNRNPM, RPSA, MARK3, RIC8B, TRIP4, NCOR1, ZNF609, NUP205, JAK1, YME1L1, UTRN,
SLTM, EMC3, ATP13A3, SMC6, PTK2B, CAMKMT, SENP5, PSMD14, DCAF10, RHOT1, PHF14, CLASP1, NUP107, HERC4, TMEM108, PPFIA1, RPS24, CD2AP, CLOCK, DDX46, PROC, PTPRC, PIGN, UEVLD, YES1,
SLC38A1, CFAP299, USP37, STIM1, PLIN4, DNMT3B, TRUB2, AHCYL1, ABL2, PAICS, UBE2Z, SLC39A10, UBA6, STAU1, PSMA4, AGPS, UBR1, TPI1, HBG1, AAGAB, PCNT, HLCS, ATP2B4, MBD4, SCFD1,
RAB2A, GRID1, DRC8, ASH2L, MYB, CAPN15, MYO9B, TMEM135, KHDC4, G2E3, DNAJC9, CLINT1, USP9X, PPM1E, ZNF3, GART, CYBA, ZNF207, RELN, RB1, DIP2A, CEP128, ELOF1, NEK7, TAB2,
IGF1R, ARAP1, SARS2, RNF38, RAD51B, CDC73, BCOR, PELI1, MARCHF6, ANKRD17, MYCBP2, DEK, VWDE, FOXO3, GLUL, RBM19, BRCA2, ICE1, ITCH, TUFM, RBM6, STXBP4, TMED3, NUP214, USP24,
DLG5, SRGAP2, LRG1, ZBTB11, ABHD2, NLRP1, KIAA0319L, PUS7, BLM, RAP1B, RTN3, SHCBP1, LLGL2, TSPAN14, PRELID2, TRAF3, TAOK3, KAZN, MMAB, RBM33, KMT2C, LETMD1, FOXM1, FANCI, NUP153,
GPD2, NQO2, CFH, SPRED2, PHF12, SETX, BMPR1A, GOLGA4, SIPA1L1, CRKL, SUSD6, PDZD8, CHML, RNF8, ZEB2, CS, TET1, DOCK11, CDC14A, KDM2A, ZFAND3, GRB2, SMAP1, GTF2IRD1, PRKAR2B,
CDC7, IGF2BP3, SLC43A3, SMYD3, NVL, MYO3B, MED13, ARHGAP6, PTPN2, METAP1, DNASE1, SLC25A2, UBE3D, SND1, LCORL, NDC1, LIN28B, ZNF394, UBXN4, MBD5, UBR3, PIAS2, WRN, L2HGDH, NAA25,
KDM4C, MTFR1, SUPT3H, PI4KB, SERF2, MED13L, VTA1, FAF1, PKIB, SCLT1, RBPJ, NDUFB9, HNRNPD, MTA3, RANBP9, KANK2, PDE3B, HBS1L, CNOT10, ATP5F1C, TAF2, ARPC1B, ARHGAP11B, RAB6A, RRBP1,
MRPS18B, NSD3, MTPN, AFF1, SMG6, TNKS, PKN2, PPP6R3, YIF1B, TXNRD2, SLC9A7, NAA15, AGO3, STRN3, PDE11A, CMBL, PAN3, RNF24, NFAT5, STT3B, SEC63, SLC6A4, CYSTM1, SLC25A21, ABL1,
UCHL5, DDX39B, ATP5MC2, PPP1R9B, COX10, PCSK7, ARFGEF1, MYO1D, ADGRV1, GIGYF2, ZFR, OPA3, ATP2B1, HSP90AA1, SFI1, PLEKHM2, TTC21B, CALU, DGCR2, TTC7B, CDC27, ABCF1, PIAS1, BCR, BMPR2,
MICU2, RPL29, MIA3, SEC11A, MAP4, MKLN1, FBXO28, KANSL1, WDR59, FAM13B, PPM1G, SHOC2, TPM3, VKORC1L1, KNL1, ANP32B, CDK17, CSDE1, FGD6, FASTKD1, SRPK2, DLGAP4, FKBP14, ANAPC5, NRF1,
RUSC2, CDK8, TRAPPC9, KIAA0513, LYRM7, LNX1, PTTG1IP, PSMA1, SMARCAL1, IPO7, KTN1, AHCTF1, MDM2, KIDINS220, R3HDM2, GNAS, PAFAH1B1, MAGT1, TFG, DMXL2, USP33, TAOK1, XRCC5, ABCB8, CCDC88A,
PPP3CA, PRKRA, PHF21A, DIP2B, AFG3L2, ANGPT1, RPS6KA5, NCBP1, TMEM87B, EVL, ARFGAP3, CERS6, ABCA7, ATP5F1D, CPEB3, PACSIN2, LRRFIP1, AP1G1, RIC1, EML4, ANK3, ISG20L2, USP47, UPF2, NDC80,
EIF4G1, HSP90B1, FDPS, PPP4R3A, TSPAN5, PICALM, RNF216, TBC1D23, IARS2, SMURF1, CR1L, D2HGDH, EMID1, LRP12, LIMA1, ASPH, ZBTB37, ENO1, TTC27, SBF2, GOT2, HNRNPC, PIK3C3, SATB2, DROSHA,
PCCA, IREB2, DYRK1A, VPS13D, TOP3B, REEP3, PKP4, BICD2, HCFC1, CYRIB, LTBP1, FER, VEZT, PIEZO1, DOCK9, DNAJC1, NOL8, ARHGAP24, ZCCHC10, DPH6, RAB1A, EIF1, FUCA2, CNKSR3, MAP7,
FOXP1, YWHAG, IGF2BP2, EFTUD2, SLC39A6, ESCO1, GDNF, CHST11, TMEM181, UBE2H, ZNF804B, MCPH1, SEMA3A, H2BC11, ZNF846, ESRRB, XKR3, TEAD1, PHACTR4, ERICH1, GAPVD1, GTPBP10, ASH1L
